Organism: Homo sapiens
Source: Enrichr library LINCS L1000 Chem Pert
Set type: genes differentially expressed after treatment with a drug or compound
Resource: https://clue.io/

Up-regulated or higher (91):
AAK1, ABCC3, ACSBG1, ADAMTS7, ADH5, AKR1C1, AMZ2, ANGPT2, ARID5B, ART1, ASPM, ATP1A1, ATP2A3, ATP2B2, ATP2B3, ATP2C1, ATP6V0C, AURKA, BAP1, BATF, BNIP3L, C6orf47, CACTIN, CALU, CCL5,
CCNC, CD209, CD4, CD6, CDC40, CLDN7, CMPK1, COPS7A, CREM, CRISP1, DDX52, DERA, DHRS12, DHRS7, DLEC1, DMTN, DNTTIP2, DOK4, DPT, DRD1, DSG2, DUT, EDA, EHD3, EHMT1,
EIF4B, EMC7, EPHX2, ESR1, FAIM, FAM120A, FBXL12, FGFR2, FLJ42627, FLT1, G6PC2, GNAI3, GPER1, GREM2, H4C4, HNF4A, HOXB8, IER3, IGHM, IRS4, KIR3DL1, LARP1, MNAT1, NOTCH1, NUDT7,
OPLAH, PGRMC1, PHKB, PLK1, PMVK, RAP2A, SORBS3, SPAG7, SSBP2, STX1A, TCF3, TIMELESS, UTP14A, XPO7, ZNF287, ZNF79

Down-regulated or lower (74):
- ACAA1 (acetyl-CoA acyltransferase 1)
- ACTL7A (actin like 7A)
- ADRA1A (adrenoceptor alpha 1A)
- AGPAT2 (1-acylglycerol-3-phosphate O-acyltransferase 2)
- AHCYL2 (adenosylhomocysteinase like 2)
- ALOX5AP (arachidonate 5-lipoxygenase activating protein)
- APEH (acylaminoacyl-peptide hydrolase)
- ASB4 (ankyrin repeat and SOCS box containing 4)
- BBIP1 (BBSome interacting protein 1)
- BLTP2 (bridge-like lipid transfer protein family member 2)
- C1orf56 (chromosome 1 open reading frame 56)
- CAPG (capping actin protein, gelsolin like)
- CASP1 (caspase 1)
- CEP97 (centrosomal protein 97)
- CHRNG (cholinergic receptor nicotinic gamma subunit)
- COL6A2 (collagen type VI alpha 2 chain)
- COPE (coat protein complex I subunit epsilon)
- COPS7B (COP9 signalosome subunit 7B)
- DIPK2B (divergent protein kinase domain 2B)
- DRAP1 (DR1 associated protein 1)
- DUSP26 (dual specificity phosphatase 26)
- ENDOU (endonuclease, poly(U) specific)
- EPS8 (EGFR pathway substrate 8, signaling adaptor)
- FAM234B (family with sequence similarity 234 member B)
- FGA (fibrinogen alpha chain)
- FPGS (folylpolyglutamate synthase)
- HAVCR1 (hepatitis A virus cellular receptor 1)
- HAX1 (HCLS1 associated protein X-1)
- IGFBP1 (insulin like growth factor binding protein 1)
- IL16 (interleukin 16)
- IPO13 (importin 13)
- ITGB3 (integrin subunit beta 3)
- ITIH4 (inter-alpha-trypsin inhibitor heavy chain 4)
- KAT7 (lysine acetyltransferase 7)
- KHDRBS3 (KH RNA binding domain containing, signal transduction associated 3)
- L1CAM (L1 cell adhesion molecule)
- LAMP5 (lysosome associated membrane protein 5)
- LOC100499177
- MAU2 (MAU2 sister chromatid cohesion factor)
- MIS18A (MIS18 kinetochore protein A)
- NCK2 (NCK adaptor protein 2)
- NPBWR2 (neuropeptides B and W receptor 2)
- NR2F6 (nuclear receptor subfamily 2 group F member 6)
- NRF1 (nuclear respiratory factor 1)
- P2RY2 (purinergic receptor P2Y2)
- PCLAF (PCNA clamp associated factor)
- PIGF (phosphatidylinositol glycan anchor biosynthesis class F)
- PMP22 (peripheral myelin protein 22)
- PMPCA (peptidase, mitochondrial processing subunit alpha)
- PNLIPRP2 (pancreatic lipase related protein 2 (gene/pseudogene))
- POLR1HASP (POLR1H antisense, pseudogene)
- PPP1R12B (protein phosphatase 1 regulatory subunit 12B)
- PPP2R5C (protein phosphatase 2 regulatory subunit B'gamma)
- PPP6R1 (protein phosphatase 6 regulatory subunit 1)
- PRY (PTPN13 like Y-linked)
- RARB (retinoic acid receptor beta)
- RB1 (RB transcriptional corepressor 1)
- SHTN1 (shootin 1)
- SLC30A3 (solute carrier family 30 member 3)
- ST3GAL6 (ST3 beta-galactoside alpha-2,3-sialyltransferase 6)
- SYNRG (synergin gamma)
- TANC2 (tetratricopeptide repeat, ankyrin repeat and coiled-coil containing 2)
- TBPL1 (TATA-box binding protein like 1)
- UBE2J1 (ubiquitin conjugating enzyme E2 J1)
- ZNF84 (zinc finger protein 84)
- ZNF93 (zinc finger protein 93)
- ZNHIT1 (zinc finger HIT-type containing 1)
- ZP2 (zona pellucida glycoprotein 2)
- ZPBP (zona pellucida binding protein)
- ZRSR2 (zinc finger CCCH-type, RNA binding motif and serine/arginine rich 2)
- ZSCAN12 (zinc finger and SCAN domain containing 12)
- ZSCAN16 (zinc finger and SCAN domain containing 16)
- ZYX (zyxin)
- ZZEF1 (zinc finger ZZ-type and EF-hand domain containing 1)

Gene list: CPC006 RMGI 6H-salermide-120.0
